Gene list: Captopril_COLO 205
Species: Homo sapiens
Database: Harmonizome dataset Tahoe Therapeutics Tahoe 100M Perturbation Atlas
Description: Captopril perturbation in COLO 205 cell line (Tahoe Therapeutics)
Set type: drug perturbation
Association: gene-drug perturbation associations by differential expression of gene following drug perturbation
Measurement: gene expression by RNA-seq

Increased expression (100):
- LRCH1 (leucine rich repeats and calponin homology domain containing 1)
- B2M (beta-2-microglobulin)
- TXNIP (thioredoxin interacting protein)
- P4HA1 (prolyl 4-hydroxylase subunit alpha 1)
- RNF149 (ring finger protein 149)
- B4GALT5 (beta-1,4-galactosyltransferase 5)
- ERRFI1 (ERBB receptor feedback inhibitor 1)
- UBR2 (ubiquitin protein ligase E3 component n-recognin 2)
- N4BP2L2 (NEDD4 binding protein 2 like 2)
- ZMYM2 (zinc finger MYM-type containing 2)
- AHI1 (Abelson helper integration site 1)
- CYP3A5 (cytochrome P450 family 3 subfamily A member 5)
- LIMA1 (LIM domain and actin binding 1)
- DSCAM (DS cell adhesion molecule)
- INTS6 (integrator complex subunit 6)
- FNIP1 (folliculin interacting protein 1)
- ANKRD17 (ankyrin repeat domain 17)
- FNDC3B (fibronectin type III domain containing 3B)
- PTBP3 (polypyrimidine tract binding protein 3)
- KMT2E (lysine methyltransferase 2E (inactive))
- MINDY2 (MINDY lysine 48 deubiquitinase 2)
- MAP7 (microtubule associated protein 7)
- TM9SF2 (transmembrane 9 superfamily member 2)
- NFAT5 (nuclear factor of activated T cells 5)
- ARRDC3 (arrestin domain containing 3)
- COG6 (component of oligomeric golgi complex 6)
- ELF3 (E74 like ETS transcription factor 3)
- AKAP13 (A-kinase anchoring protein 13)
- PADI1 (peptidyl arginine deiminase 1)
- ITCH (itchy E3 ubiquitin protein ligase)
- PRRC2C (proline rich coiled-coil 2C)
- GOLGA4 (golgin A4)
- TTC3 (tetratricopeptide repeat domain 3)
- EFNB2 (ephrin B2)
- BNIP3L (BCL2 interacting protein 3 like)
- CTNNB1 (catenin beta 1)
- SPAG9 (sperm associated antigen 9)
- TMED2 (transmembrane p24 trafficking protein 2)
- GBE1 (1,4-alpha-glucan branching enzyme 1)
- MXI1 (MAX interactor 1, dimerization protein)
- FNDC3A (fibronectin type III domain containing 3A)
- IFNGR1 (interferon gamma receptor 1)
- MED13L (mediator complex subunit 13L)
- AKAP9 (A-kinase anchoring protein 9)
- SMAD3 (SMAD family member 3)
- PIAS1 (protein inhibitor of activated STAT 1)
- SEC31A (SEC31 homolog A, COPII component)
- ESYT2 (extended synaptotagmin 2)
- SIPA1L2 (signal induced proliferation associated 1 like 2)
- TNFRSF21 (TNF receptor superfamily member 21)
- ERO1A (endoplasmic reticulum oxidoreductase 1 alpha)
- SETD5 (SET domain containing 5)
- ARL6IP1 (ARL6 interacting reticulophagy regulator 1)
- EREG (epiregulin)
- TMTC2 (transmembrane O-mannosyltransferase targeting cadherins 2)
- ITGA2 (integrin subunit alpha 2)
- CTNND1 (catenin delta 1)
- MICU2 (mitochondrial calcium uptake 2)
- BAIAP2L1 (BAR/IMD domain containing adaptor protein 2 like 1)
- PLOD2 (procollagen-lysine,2-oxoglutarate 5-dioxygenase 2)
- PIK3C2A (phosphatidylinositol-4-phosphate 3-kinase catalytic subunit type 2 alpha)
- LRRFIP1 (LRR binding FLII interacting protein 1)
- CSNK1A1 (casein kinase 1 alpha 1)
- ATP2C2 (ATPase secretory pathway Ca2+ transporting 2)
- UBE2K (ubiquitin conjugating enzyme E2 K)
- PACSIN2 (protein kinase C and casein kinase substrate in neurons 2)
- PAN3 (poly(A) specific ribonuclease subunit PAN3)
- SEC22A (SEC22 homolog A, vesicle trafficking protein)
- RAB6A (RAB6A, member RAS oncogene family)
- DNAJC15 (DnaJ heat shock protein family (Hsp40) member C15)
- AFF1 (ALF transcription elongation factor 1)
- PHC3 (polyhomeotic homolog 3)
- GPBP1 (GC-rich promoter binding protein 1)
- ERC2 (ELKS/RAB6-interacting/CAST family member 2)
- SPRED1 (sprouty related EVH1 domain containing 1)
- USP53 (ubiquitin specific peptidase 53)
- VEGFA (vascular endothelial growth factor A)
- CALU (calumenin)
- MORF4L2 (mortality factor 4 like 2)
- FDPS (farnesyl diphosphate synthase)
- HIVEP3 (HIVEP zinc finger 3)
- TM4SF19 (transmembrane 4 L six family member 19)
- YWHAZ (tyrosine 3-monooxygenase/tryptophan 5-monooxygenase activation protein zeta)
- FZR1 (fizzy and cell division cycle 20 related 1)
- NRIP1 (nuclear receptor interacting protein 1)
- OGA (O-GlcNAcase)
- HCN1 (hyperpolarization activated cyclic nucleotide gated potassium channel 1)
- ZNF207 (zinc finger protein 207)
- NPEPPS (aminopeptidase puromycin sensitive)
- SREBF2 (sterol regulatory element binding transcription factor 2)
- DCAF7 (DDB1 and CUL4 associated factor 7)
- UCHL3 (ubiquitin C-terminal hydrolase L3)
- ARGLU1 (arginine and glutamate rich 1)
- PAFAH1B1 (platelet activating factor acetylhydrolase 1b regulatory subunit 1)
- VMP1 (vacuole membrane protein 1)
- SUCO (SUN domain containing ossification factor)
- NIPBL (NIPBL cohesin loading factor)
- ELOF1 (elongation factor 1)
- ADAM17 (ADAM metallopeptidase domain 17)
- USP3 (ubiquitin specific peptidase 3)

Decreased expression (100):
- EPSTI1 (epithelial stromal interaction 1)
- STAT1 (signal transducer and activator of transcription 1)
- LYZ (lysozyme)
- MX1 (MX dynamin like GTPase 1)
- EGR1 (early growth response 1)
- PARP14 (poly(ADP-ribose) polymerase family member 14)
- RNF213 (ring finger protein 213)
- SYNE2 (spectrin repeat containing nuclear envelope protein 2)
- PLSCR1 (phospholipid scramblase 1)
- CHST11 (carbohydrate sulfotransferase 11)
- EPHB2 (EPH receptor B2)
- NCKAP5 (NCK associated protein 5)
- LCN2 (lipocalin 2)
- GMDS (GDP-mannose 4,6-dehydratase)
- RUNX1 (RUNX family transcription factor 1)
- RIGI (RNA sensor RIG-I)
- H1-0 (H1.0 linker histone)
- MX2 (MX dynamin like GTPase 2)
- IRF1 (interferon regulatory factor 1)
- SNTB1 (syntrophin beta 1)
- LMO7 (LIM domain 7)
- IFI27 (interferon alpha inducible protein 27)
- EZR (ezrin)
- TMSB10 (thymosin beta 10)
- SP100 (SP100 nuclear body protein)
- HSPA5 (heat shock protein family A (Hsp70) member 5)
- RABGAP1L (RAB GTPase activating protein 1 like)
- CCNL1 (cyclin L1)
- FTH1 (ferritin heavy chain 1)
- BTBD9 (BTB domain containing 9)
- HSP90B1 (heat shock protein 90 beta family member 1)
- LAP3 (leucine aminopeptidase 3)
- MUC13 (mucin 13, cell surface associated)
- JUN (Jun proto-oncogene, AP-1 transcription factor subunit)
- HLA-C (major histocompatibility complex, class I, C)
- GCLC (glutamate-cysteine ligase catalytic subunit)
- LOC102724023 (glutamine amidotransferase class 1 domain containing 3B)
- SOD2 (superoxide dismutase 2)
- GAPDH (glyceraldehyde-3-phosphate dehydrogenase)
- ITGA6 (integrin subunit alpha 6)
- TPT1 (tumor protein, translationally-controlled 1)
- AHNAK (AHNAK nucleoprotein)
- EIF2AK2 (eukaryotic translation initiation factor 2 alpha kinase 2)
- FOXP1 (forkhead box P1)
- HLA-B (major histocompatibility complex, class I, B)
- NFKBIZ (NFKB inhibitor zeta)
- POLR2A (RNA polymerase II subunit A)
- DDX60 (DExD/H-box helicase 60)
- PATJ (PATJ crumbs cell polarity complex component)
- LOC112694756 (uncharaterized LOC112694756)
- ACTG1 (actin gamma 1)
- TRIM25 (tripartite motif containing 25)
- MECOM (MDS1 and EVI1 complex locus)
- DDX17 (DEAD-box helicase 17)
- SPATA13 (spermatogenesis associated 13)
- PARP9 (poly(ADP-ribose) polymerase family member 9)
- PMP22 (peripheral myelin protein 22)
- NPSR1 (neuropeptide S receptor 1)
- IFIH1 (interferon induced with helicase C domain 1)
- IFIT3 (interferon induced protein with tetratricopeptide repeats 3)
- ACTN4 (actinin alpha 4)
- TXNRD1 (thioredoxin reductase 1)
- ZNFX1 (zinc finger NFX1-type containing 1)
- DDX60L (DExD/H-box 60 like)
- PLA2G2A (phospholipase A2 group IIA)
- RAB11FIP1 (RAB11 family interacting protein 1)
- NCOA7 (nuclear receptor coactivator 7)
- SLC7A1 (solute carrier family 7 member 1)
- PDE4D (phosphodiesterase 4D)
- C6orf132 (chromosome 6 open reading frame 132)
- PTMA (prothymosin alpha)
- IFI6 (interferon alpha inducible protein 6)
- IGFBP3 (insulin like growth factor binding protein 3)
- MSI2 (musashi RNA binding protein 2)
- RPL35A (ribosomal protein L35a)
- SAMHD1 (SAM and HD domain containing deoxynucleoside triphosphate triphosphohydrolase 1)
- RRBP1 (ribosome binding protein 1)
- APOL6 (apolipoprotein L6)
- MAML2 (mastermind like transcriptional coactivator 2)
- OASL (2'-5'-oligoadenylate synthetase like)
- NAALADL2 (N-acetylated alpha-linked acidic dipeptidase like 2)
- SLC12A2 (solute carrier family 12 member 2)
- PARP4 (poly(ADP-ribose) polymerase family member 4)
- NKD1 (NKD inhibitor of Wnt signaling pathway 1)
- TRIO (trio Rho guanine nucleotide exchange factor)
- CANX (calnexin)
- CTSD (cathepsin D)
- HDAC4 (histone deacetylase 4)
- NEBL (nebulette)
- ZMYND8 (zinc finger MYND-type containing 8)
- FUT8 (fucosyltransferase 8)
- CLYBL (citramalyl-CoA lyase)
- VIM (vimentin)
- ATP10B (ATPase phospholipid transporting 10B (putative))
- FMN1 (formin 1)
- LGALS3BP (galectin 3 binding protein)
- RAD51B (RAD51 paralog B)
- EEF2 (eukaryotic translation elongation factor 2)
- AGAP1 (ArfGAP with GTPase domain, ankyrin repeat and PH domain 1)
- NAMPT (nicotinamide phosphoribosyltransferase)
